# Pimitespib_NCI-H2347

Organism: Homo sapiens
Source: Harmonizome dataset Tahoe Therapeutics Tahoe 100M Perturbation Atlas
Set type: drug perturbation
Association: gene-drug perturbation associations by differential expression of gene following drug perturbation
Measurement: gene expression by RNA-seq

Pimitespib perturbation in NCI-H2347 cell line (Tahoe Therapeutics)

Increased expression (100):
- HSP90AA1 (heat shock protein 90 alpha family class A member 1)
- SAMD4A (sterile alpha motif domain containing 4A)
- EXT1 (exostosin glycosyltransferase 1)
- IGFBP3 (insulin like growth factor binding protein 3)
- LPP (LIM domain containing preferred translocation partner in lipoma)
- GRB10 (growth factor receptor bound protein 10)
- ZSWIM6 (zinc finger SWIM-type containing 6)
- RPL35A (ribosomal protein L35a)
- IFI27 (interferon alpha inducible protein 27)
- LIMCH1 (LIM and calponin homology domains 1)
- FTL (ferritin light chain)
- FBXO32 (F-box protein 32)
- GOLGB1 (golgin B1)
- EFNA5 (ephrin A5)
- HSP90AB1 (heat shock protein 90 alpha family class B member 1)
- ALCAM (activated leukocyte cell adhesion molecule)
- ERBIN (erbb2 interacting protein)
- SH3KBP1 (SH3 domain containing kinase binding protein 1)
- ABL2 (ABL proto-oncogene 2, non-receptor tyrosine kinase)
- IFI6 (interferon alpha inducible protein 6)
- ARIH1 (ariadne RBR E3 ubiquitin protein ligase 1)
- PARP14 (poly(ADP-ribose) polymerase family member 14)
- ACTG1 (actin gamma 1)
- MX2 (MX dynamin like GTPase 2)
- AHNAK (AHNAK nucleoprotein)
- IFI16 (interferon gamma inducible protein 16)
- ZBTB20 (zinc finger and BTB domain containing 20)
- FNIP1 (folliculin interacting protein 1)
- PGBD5 (piggyBac transposable element derived 5)
- SOX4 (SRY-box transcription factor 4)
- AKAP13 (A-kinase anchoring protein 13)
- RAI14 (retinoic acid induced 14)
- MX1 (MX dynamin like GTPase 1)
- VCL (vinculin)
- SP100 (SP100 nuclear body protein)
- RNF213 (ring finger protein 213)
- PDLIM5 (PDZ and LIM domain 5)
- ISG15 (ISG15 ubiquitin like modifier)
- HLA-A (major histocompatibility complex, class I, A)
- SEC31A (SEC31 homolog A, COPII component)
- DDX60 (DExD/H-box helicase 60)
- RALGPS2 (Ral GEF with PH domain and SH3 binding motif 2)
- PLSCR1 (phospholipid scramblase 1)
- INPP4B (inositol polyphosphate-4-phosphatase type II B)
- MYO1E (myosin IE)
- HDAC9 (histone deacetylase 9)
- INTS6 (integrator complex subunit 6)
- KRT7 (keratin 7)
- APLP2 (amyloid beta precursor like protein 2)
- SQSTM1 (sequestosome 1)
- SMURF1 (SMAD specific E3 ubiquitin protein ligase 1)
- LMO7 (LIM domain 7)
- ANKRD17 (ankyrin repeat domain 17)
- RASAL2 (RAS protein activator like 2)
- HERC4 (HECT and RLD domain containing E3 ubiquitin protein ligase 4)
- GBE1 (1,4-alpha-glucan branching enzyme 1)
- ASH1L (ASH1 like histone lysine methyltransferase)
- ANXA2 (annexin A2)
- TTC3 (tetratricopeptide repeat domain 3)
- IFITM3 (interferon induced transmembrane protein 3)
- ARHGAP20 (Rho GTPase activating protein 20)
- VIM (vimentin)
- MAP3K13 (mitogen-activated protein kinase kinase kinase 13)
- RIGI (RNA sensor RIG-I)
- MACC1 (MET transcriptional regulator MACC1)
- RPL23 (ribosomal protein L23)
- RBM47 (RNA binding motif protein 47)
- PABPC1 (poly(A) binding protein cytoplasmic 1)
- HLA-B (major histocompatibility complex, class I, B)
- TIMP2 (TIMP metallopeptidase inhibitor 2)
- EGFR (epidermal growth factor receptor)
- KDM2A (lysine demethylase 2A)
- PPP1R15A (protein phosphatase 1 regulatory subunit 15A)
- ETV6 (ETS variant transcription factor 6)
- FBXL2 (F-box and leucine rich repeat protein 2)
- SH3RF1 (SH3 domain containing ring finger 1)
- UBE2H (ubiquitin conjugating enzyme E2 H)
- ARF4 (ARF GTPase 4)
- MAP1B (microtubule associated protein 1B)
- ARHGAP5 (Rho GTPase activating protein 5)
- RAB7A (RAB7A, member RAS oncogene family)
- PALLD (palladin, cytoskeletal associated protein)
- MCU (mitochondrial calcium uniporter)
- SVIL (supervillin)
- ARHGEF3 (Rho guanine nucleotide exchange factor 3)
- MYL6 (myosin light chain 6)
- ATXN1 (ataxin 1)
- IFITM1 (interferon induced transmembrane protein 1)
- RERE (arginine-glutamic acid dipeptide repeats)
- IFIT2 (interferon induced protein with tetratricopeptide repeats 2)
- NR3C2 (nuclear receptor subfamily 3 group C member 2)
- WWTR1 (WW domain containing transcription regulator 1)
- CTBP2 (C-terminal binding protein 2)
- MICAL3 (microtubule associated monooxygenase, calponin and LIM domain containing 3)
- BLZF1 (basic leucine zipper nuclear factor 1)
- ANKRD12 (ankyrin repeat domain 12)
- NIPBL (NIPBL cohesin loading factor)
- VGLL3 (vestigial like family member 3)
- RAB10 (RAB10, member RAS oncogene family)
- RAD51B (RAD51 paralog B)

Decreased expression (100):
NDRG1, HSPA5, HSP90B1, FN1, NAMPT, ERO1A, NPM1, TOP2A, CTNNB1, ASPH, RPS2, ELF3, GOLGA4, BHLHE40, LAMC2, TFG, CCNL1, RNF145, ELL2, HMGB2, TSC22D2, MARCHF6, CALM2, NUCKS1, S100A6,
HIF1A, MSMO1, MT2A, HMGA1, ATP1B1, PTMA, MAP4K5, KDM3A, HSPA8, RPS6, PAPOLA, G2E3, DHX9, ERRFI1, ANLN, DSTN, MATR3, UGCG, MKI67, CLINT1, POTEF, USP3, UBA6, DHX15, TAF1D,
PPP2R2A, CDK17, NCKAP1, ZNF292, DYRK1A, ECT2, TPT1, RAD21, EEF1A1, SDC4, SEPTIN7, SMC4, STARD4, ARL6IP1, TBL1XR1, FXR1, SLC38A1, GNAS, NAP1L1, RYBP, CPNE8, RHEB, VAPA, HNRNPDL, CKAP5,
MIS18BP1, CENPF, TXNRD1, YBX3, CDC73, GARS1, UBE2D3, EIF4G2, HNRNPH1, TPX2, H1-4, SMG7, RLF, FAM162A, ANXA5, FAM13A, CNBP, NFKBIZ, GOLT1B, ATP13A3, ICAM1, QKI, ITGB1, NFKB1, TRA2B
